# AE-32-DP61_0.01uM

Organism: Homo sapiens
Source: Harmonizome dataset NIBR DRUG-seq U2OS MoA Box Gene Expression Profiles
Set type: drug perturbation
Association: gene-drug perturbation associations by differential expression of gene following drug perturbation
Measurement: gene expression by RNA-seq

Dose=0.01uM, Cpi-203, BRD4 gene inhibitor targeting BRD4 (Novartis, 71291068)

Increased expression (7):
- PSMD12 (proteasome 26S subunit, non-ATPase 12)
- TUBB4B (tubulin beta 4B class IVb)
- MT2A (metallothionein 2A)
- RPL35A (ribosomal protein L35a)
- DHRS2 (dehydrogenase/reductase 2)
- ANXA2 (annexin A2)
- MT1E (metallothionein 1E)

Decreased expression (1):
PHC1

Link: https://pubchem.ncbi.nlm.nih.gov/compound/71291068
